Organism: Homo sapiens
Source: Enrichr library LINCS L1000 Chem Pert
Set type: genes differentially expressed after treatment with a drug or compound
Resource: https://clue.io/

Up-regulated or higher (88):
NPHP4, ANXA2P2, LOX, NTRK2, PKLR, MCTP1, CDV3, EGFR, PCNA, BTF3P11, LGMN, PIP4K2A, ETS1, GNG5, PPP1R14B, BRD3OS, DNMT1, CRYGB, TOX4, ALDOA, NPRL3, FAM234B, TAPBPL, LAMA2, WSB1,
TFCP2, SEC63, GSAP, GTPBP8, ASB8, KARS1, CROCCP3, CLN8, ATN1, SFRP1, CLEC1B, IER3, PPP2R5D, DMP1, TBC1D1, NPR1, HNRNPH2, IGHM, ITGA2B, CCND2, KAT7, LMX1B, TSKU, KIF22, ELAVL4,
CEBPZ, FSD1, JPT2, EPS8, DECR2, TM4SF1, GATA3, PMP22, EI24, CCL18, COPS7B, ITGB1BP1, RGS9, HNRNPDL, AOX1, CCDC30, ZNF451, SYT11, TEAD3, UCP3, KRT5, PATJ, PRNP, LGALS8, BICD2,
MPP3, NPBWR2, PRKX, SOX11, ACD, CTRB2, SYT1, CAST, COPS8, YME1L1, LIMK2, GGCX, NPR2

Down-regulated or lower (43):
GABRA4, NUP133, AAK1, CPNE6, ASMT, CASP10, ATP8B4, CRB1, ZNF287, CHKA, CBLB, DDX5, ERBB3, ALDH4A1, ARHGAP35, ADA, CIB2, NXT1, DCPS, GLUD2, AKR1C1, PPP1R17, CCDC40, ZNF862, CLDN14,
CD58, ZNF821, REX1BD, CCDC33, BCKDK, BCL7A, DPYD, BABAM2, CNOT4, RMC1, DLEC1, DICER1, DPY19L4, GOLGB1, ATXN7L1, HBB, CEBPE, BCAP29

Gene set: CPC001 HCC515 24H-coumarinic acid methyl ether-10.0
